Gene list: BRD-K12343256_trametinib_MDAMB231_24_h_1.11_um
Species: Homo sapiens
Database: Harmonizome dataset LINCS L1000 CMAP Signatures of Differentially Expressed Genes for Small Molecules
Set type: small molecule perturbation
Association: gene-small molecule associations by differential expression of gene following small molecule perturbation
Measurement: gene expression by L1000 assay

Increased expression (72):
IGFBP3, STC2, ADAMTS1, NMU, NNMT, SULT1A1, GSN, GPC1, SLC2A3, COL1A1, WBP1L, THBS2, FILIP1L, TLE4, PBXIP1, HSPB8, GATA6, ITGAV, ICAM1, TOX, MAP1A, FADS3, GPRC5B, KRT8, EPHX1,
TPM2, HMG20B, PLPP1, PDLIM1, NFKBIA, IDH1, FAM117A, CRYAB, ZFP36, FOXO4, ABAT, LDOC1, TOX3, TMEM47, CAPN1, BTG2, H1-2, LOC100505650, GLS, MYL9, PTPRM, TPM1, TENT5A, YPEL5, INSR,
TNNC1, FOSL2, RHOQ, KRT19, PELI2, 1060P11.3, HMOX1, PNRC1, VAMP1, B4GALT1, KLHL24, CBLB, CRISPLD2, IL1R1, NEDD9, GSTT1, RHOB, ACKR3, EPAS1, HBB, PALLD, TAX1BP3

Decreased expression (83):
ADRB2, ANO1, AP1S2, ASF1B, ATAD2, ATP1A1, BCHE, BIRC5, CA12, CCL19, CCND1, CCNE2, CCNF, CDC25A, CDC45, CDC6, CDC7, CDCA4, CDK1, CEP55, DNAJC9, DTL, DUSP4, DUSP6, ELK3,
ETV1, ETV5, FABP5, FOSL1, GALNT3, GINS2, HBEGF, HMGA1, ICMT, IGHD, KCTD12, KRT15, KRT6A, MALL, MCM10, MCM2, MCM3, MCM6, MCM7, MMP9, MYBL2, NCAPG, NELL2, NFIB, NIBAN1,
NT5E, ODC1, PARP2, PCLAF, PCNA, PHLDA1, PKP1, PLAT, PLAU, PLK1, PLP2, POLE2, POSTN, PRKCH, PRMT1, RFC2, RRM1, RRM2, SLC20A1, SLC43A3, SOX9, SPRR1A, SPRR1B, SPRY2, SPRY4,
TGFA, TMPO, TOP2A, TRIB2, TYMS, UBE2S, USP1, ZWINT
